# Methoxsalen

Organism: Homo sapiens
Source: Enrichr library LINCS L1000 Chem Pert Consensus Sigs
Set type: genes differentially expressed after treatment with a drug or compound
Resource: https://maayanlab.cloud/sigcom-lincs/#/Download

Up-regulated or higher (248):
ABCC3, ACOT7, ACTA2, ADAMDEC1, ADO, AK4, ALCAM, ANG, APEX1, APOD, ARID1A, ARNT2, ATAD2, ATP2A1, ATP2A3, ATXN10, ATXN7L3B, AZGP1, BCAM, BIRC5, BST2, C1QA, C2CD5, CA11, CA2,
CALD1, CANT1, CARD10, CCL17, CCL22, CCNB2, CD36, CD40, CD52, CDC42EP3, CELSR2, CENPB, CFB, CHAC1, CHI3L1, CILP, CITED2, CKM, CLC, CLEC10A, CLEC11A, COG2, COL1A2, COL3A1, CPB1,
CPE, CPOX, CST7, CSTF2T, CTNND1, CTSG, CTSW, CTSZ, CXCL10, CXCL11, CXCL9, CYBRD1, DDAH1, DEFA4, DIPK1A, DNAJA3, DNAJB6, DNAJC12, E2F8, ECT2, EEF1A2, EIF1AY, ELANE, ENG, EPB41L4B,
EPHA3, ERBB4, EREG, ERI2, EVL, EXT1, FABP4, FBN1, FEN1, FGL2, FHOD3, FIS1, FKBP1B, FPGS, FST, FXYD2, GALNT6, GAMT, GASK1B, GATM, GGH, GINS1, GJA1, GLRX5, GNAI1,
GOLM1, GPI, GSDME, GTF3A, GULP1, IARS2, IFITM2, IFITM3, IGF2BP3, ITGAE, ITGB2, ITPRID2, JADE2, JCHAIN, KCTD12, KDELR3, KDM5D, KIF15, KLHDC3, KLHL9, LAPTM4B, LAPTM5, LAT2, LCP1, LGALS2,
LGALS3BP, LIMA1, LMNB1, LSP1, LST1, LUM, LY6E, MAGED1, MB, MCM2, MCM4, MCM6, MEIS2, MELK, MEST, METRN, MFAP1, MID1IP1, MINPP1, MMD, MN1, MNDA, MPO, MRPS35, MSRB1,
MTA1, MTAP, MYBPC2, MYH2, MYL1, MYL2, NAT1, NCAPH, NCKIPSD, NKG7, NPY1R, NR2F1, NREP, NTS, NUAK1, ORC1, PAK1, PAPSS2, PARP2, PAWR, PDE4A, PDGFD, PDHX, PDLIM7, PDP1,
PEA15, PEX11A, PFKM, PGGHG, PIP, PKD2, PKM, PLA2G4A, PMM2, POLE2, POSTN, PRKAR2B, PRPF4, PRSS8, PRTN3, PSTPIP2, RAC2, RAD23B, RAD51AP1, RANBP1, RFTN1, RNASE2, RNF167, ROGDI, RPS4Y1,
RRS1, RTN2, SIRPA, SLC12A8, SLC16A1, SLC37A4, SLC38A1, SLC3A1, SMC2, SOCS2, SORT1, SOX9, SPRY1, SRC, SRGN, SST, STC2, STXBP2, SULF1, SUPT16H, SUV39H1, SYBU, TARP, TCEAL9, TFRC,
TGFB1, TLE4, TLN1, TNIK, TNNC2, TNNI1, TNNT1, TOP2A, TRMT5, TSPAN4, TST, TTN, TUBA4A, TYMS, TYW2, UBE2C, UBP1, UQCRFS1, VANGL1, VCAM1, ZBTB18, ZCCHC2, ZWINT

Down-regulated or lower (247):
SFTPA2, LIMS1, IER5, SFTPD, RALB, S100A11, PPBP, KRCC1, RAB11FIP1, SIK1, BMP7, CTSE, ISG20, KLF10, NBPF10, CDO1, SRSF5, NEBL, ASS1, AKR1C1, SERPINF1, UPK1B, NPAS2, GNAS, REV3L,
YPEL5, FKBP11, MT1M, MMP1, HSP90B1, IER3, CTSB, DYNLL1, CEMIP2, AKR1B10, SASH1, SAT1, RGS16, RBMS1, SERPINA3, SLC26A2, BTG2, DNAJC1, CD320, IFT57, ATP8B1, CLINT1, HSBP1, GTPBP8, BAMBI,
NR3C1, CXCL2, COBL, ARHGEF2, LRRFIP1, KIF1A, SPP1, HSPA6, STK26, TIMP4, TKT, COL9A3, ALOX5, CXCL5, CLU, FGFR1, AQP1, TNFAIP3, TXNDC9, NRCAM, S100A8, CCL20, ATF3, GAS6, TWF1,
BBX, GPX2, TRAF3IP2, PCDH9, SERINC5, TMT1A, MAL, TBX3, RASL12, TIMM9, BPHL, NMRK1, ZNF160, VLDLR, TPPP3, PMEPA1, LYN, PELI1, SRPX2, SQSTM1, NOTCH2NLA, IFI27, CASP10, NDNF, E2F2,
ARHGAP6, TMEM100, LAMB1, IL33, TGFBR3, PLS3, WASHC4, MAMLD1, PLLP, WIPI1, HERPUD1, POU4F1, NAMPT, CREB3L2, KCNJ15, FNDC3B, CSTB, QPRT, PRKAR1A, CD55, DUSP5, UFM1, GNG11, S100A10, MCL1,
MAFG, S100B, AKR1C2, KRT7, ANKRD11, EIF5, TMEM255A, HMGCS1, VEGFA, BRD2, PIK3C2B, CDKN1A, RRAGC, KRT8, CES1, EIF1, SEMA5A, AHNAK, AKIRIN1, MT1X, GATA2, NCAM1, SEC62, NPC2, KLF6,
ADRB2, CYP4B1, CSRP2, OLR1, SLC39A8, FGFBP1, UQCRH, MSMO1, LRP4, CXADR, MATN2, TXNIP, NEU1, SFN, TNFRSF21, SPRR3, SCD5, ZNF721, TRIOBP, DAAM1, HSPA1A, MAP1LC3B, CYP1A1, TXN, BHLHE41,
ISLR, HAUS2, PTX3, TUBB2B, LPIN1, CXCL8, CXCL3, ATG3, BTG1, UPP1, EBLN2, SH3YL1, SFTPB, CADM1, PPARG, DTNA, SPTBN1, EDNRA, SLC6A14, TRIM29, POR, PERP, TIPARP, DNAJB9, SLPI,
ANXA1, NMB, SEC61B, FAM107A, ATP6V1D, TCF7, SFTPC, ELK3, CYP1B1, HMOX1, RPL39L, KRT13, PCSK5, EYA2, JAM3, ABCG2, EGFL6, SCGB1A1, OPN3, TNFRSF10B, LAMC2, MKNK2, PTGDS, DHRS2, KRT15,
TIAM1, ACSS3, BAALC, EMX2, MOXD1, WASHC3, N4BP2L2, GPRC5A, TJP2, OGA, CLN8, ITM2C, GPM6B, PPP1R15A, HSPB8, COX7A2, FOSB, DLK1, TFPI, PLPP3, GOLGA8H, SERPINB4
